Modules of co-essential genes from genome-wide CRISPR screens of cancer cell lines (Wainberg and others, 2021)
Organism: Homo sapiens

Module 1320 (enriched for actin filament binding): GRID2, IL1A, MYO1B, NEB, POTEG, SLC40A1
Module 1321 (enriched for response to organic cyclic compound): ACACB, ACADS, ALDH1L2, C12orf42, CCDC38, CCDC63, CUX2, DEPDC4, FAM109A, FAM71C, HIP1R, KCNC2, MPHOSPH9, MYO1H, OAS1, OAS2, OASL, RFX4, RPH3A, SDSL, SETD1B, TMEM116, TMEM119, TMEM233, UBE3B, ZNF664
Module 1322: FGFBP3, KIF5B, MAP7D1, MYOF, NXPH1, UBE2U
Module 1323: ALDH7A1, C5orf15, C5orf24, GDF9, HNRNPA0, IL3, IL5, IRF1, LEAP2, LYRM7, MYOT, NUDT12, P4HA2, PCBD2, PRR16, RAPGEF6, REEP2, SEPT8, SLC22A5, SPATA24, TMED7, ZBED8, ZCCHC10
Module 1324: CIAO1, GTF2A2, LEMD2, NAA20, NAA25, THG1L, VEZT
Module 1325 (enriched for snRNA transcription by RNA polymerase II): ASUN, BRAT1, C7orf26, GTF2E2, INTS10, INTS12, INTS5, INTS9, SNRPB2, SUPT3H, VWA9, WDR73
Module 1326 (enriched for adherens junction organization): CELSR1, CTNNA1, CTNND1, KIF17, NANOGNB, RAP1GAP2, TOM1
Module 1327: C11orf16, CCHCR1, CLDN24, FZD2, NANOS1, TIGD2, VRK3
Module 1328 (enriched for DNA damage checkpoint): CHTF18, CHTF8, DSCC1, FEN1, HUS1, KIAA1524, POLE2, POLE3, POLE4, RAD1, RAD17, RAD9A, RNASEH2A, RNASEH2B, RNASEH2C
Module 1329 (enriched for 4 iron, 4 sulfur cluster binding): CIAO1, CIAPIN1, FAM96B, FXN, GINS2, GLRX3, HSCB, LYRM4, MMS19, NARFL, NDOR1, NFS1, NUBP2, POLR3K, SOD1, SOD2, SRSF7, TIMM10
Module 1330 (enriched for nucleosome binding): ASF1A, ASF1B, CABIN1, CHAF1A, CRAMP1L, HIRA, HIST1H3H, NASP, PHIP, TLK2, UBN1, UBN2, UBR5
Module 1331 (enriched for oligodendrocyte differentiation): ASB4, BRAF, DUSP4, GPR3, MAPK1, MITF, NAV2, NFATC2, PEA15, SOX10, SOX9
Module 1332 (enriched for regulation of gene silencing by miRNA): ABCG1, BUB3, CDK7, CNIH4, HIST2H2AA3, HIST2H2AC, HIST2H3A, HSPE1, MED30, NBPF11, NBPF15, NPIPA1, NPIPB6, OR2A1, OR2A25, POLR2J, POTEG, RAN, RNPC3, RPL12, RPL21, RPL37, RPS13
Module 1333 (enriched for proteasome core complex): CCT3, CHEK1, CNIH4, COPB2, EIF2S1, EIF4A3, ETF1, FAM25G, HNRNPK, HSPA5, HSPE1, KIF11, KPNB1, NEDD1, NHP2L1, PHF5A, POLR2A, POLR2J, PRPF38A, PSMA1, PSMA2, PSMA3, PSMA5, PSMA6, PSMB3, PSMB4, PSMD14, PSMD7, RAN, RPL11, RPL12, RPL17, RPL23, RPL37, RPL4, RPS13, RRM1, SARS, SF3A1, SMU1, SNRNP200, SNRPB, SNRPD1, SNRPF, VCP
Module 1334 (enriched for condensed chromosome): CDCA8, ESPL1, NCAPD2, NCAPG, NCAPH, SMC2, SMC4, TERF2
Module 1335 (enriched for proteasome core complex): CHEK1, COPB2, EIF2S1, EIF4A3, ETF1, HNRNPK, HSPE1, ISY1, KIF11, NEDD1, NHP2L1, NUTF2, PHF5A, POLR2A, POLR2E, PRPF38A, PSMA1, PSMA2, PSMA3, PSMA4, PSMA5, PSMA6, PSMB3, PSMD14, PSMD7, RAN, RPL14, RPL17, RPL18, RPL18A, RPL19, RPL37, RRM1, SARS, SF3A1, SMU1, SNRNP200, SNRPB, SNRPD1, SNRPF, UBL5, VCP, XAB2, ZNF830
Module 1336 (enriched for intra-Golgi vesicle-mediated transport): ASNA1, CNIH1, COG1, COG2, COG3, COG4, COG5, COG6, COG7, COG8, GET4, GOSR2, PTAR1, RAB18, RAB1A, RAB1B, RAB2A, SAR1A, SCFD1, SEC23IP, SEC31A, SLC39A9, SURF4, TM9SF3, TRAPPC12, TRAPPC13, TRAPPC2L, TRIP11, UNC50, VPS54
Module 1337 (enriched for histone-lysine N-methyltransferase activity): ASH1L, BCL9L, BRPF1, DOT1L, ING5, KAT6A, KAT6B, KMT2A, LDB1, MEAF6, MED15, MED19, MEN1, MLLT1, PYGO2, SIAH1, SUPT20H, ZMIZ1
Module 1338: CDH22, IBTK, IRAK4, NDNF, PUS7L, SEC22A
Module 1339: ACP5, ACTL9, ADAMTS10, ANKLE1, ARHGEF18, BEST2, C19orf38, C19orf44, C19orf80, CALR, CAMSAP3, CCDC151, CCDC159, CERS4, CLEC17A, CLEC4G, CNN1, COL5A3, DAND5, DNASE2, ELAVL3, EPS15L1, EVI5L, FBN3, FBXW9, ICAM1, KANK2, KLF1, LPPR2, LYL1, MAN2B1, MAST1, NDUFA7, NWD1, OR7C1, OR7C2, OR7D4, OR7G1, P2RY11, PDE4A, PGLYRP2, PRDX2, QTRT1, RAB3D, RAD23A, RGL3, RTBDN, STX10, SYCE2, TMEM205, TMEM38A, TNFSF14, TNPO2, TSPAN16, TYK2, WDR83OS, YIPF2, ZGLP1, ZNF121, ZNF136, ZNF433, ZNF441, ZNF443, ZNF490, ZNF564, ZNF625, ZNF627, ZNF653, ZNF69, ZNF791, ZNF878
Module 1340: DDX60L, GUCY2C, KCNA2, NECAB2, OSGIN1, SLC9B2, THYN1
Module 1341: ALDH1L1, BFSP2, C3orf27, CCDC37, CHST2, CLDN11, DNAJB8, EFCAB12, ERICH6, ESYT3, GK5, HMCES, IGSF10, KIAA1257, KLF15, KY, MAATS1, MFSD1, NEK11, NPHP3, PFN2, PLCXD2, PLSCR2, PPM1L, PPP2R3A, PTPLB, RHO, SCHIP1, SELT, SLC12A8, SNX4, TMCC1, TPRA1, TRIM59, TXNRD3NB, WDR5B, ZMAT3
Module 1342 (enriched for transcriptional activator activity, RNA polymerase II transcription regulatory region sequence-specific DNA binding): CCR7, FOXD2, FOXJ3, NEK6, NEK9, SLC22A2, TMEM181
Module 1343: ADAM8, FAM229B, FKBP1B, GINM1, NEURL2, RFPL4B, TMEM169, TRAPPC3L, WDR54, WISP3
Module 1344 (enriched for PcG protein complex): BMI1, MTF2, NEUROD1, NEUROG1, OTX2, PHC2, RING1, TBR1
Module 1345 (enriched for transcriptional repressor activity, RNA polymerase II proximal promoter sequence-specific DNA binding): APBB2, ARHGDIB, BCL11A, GRAMD1C, NFXL1, RFC1, ZNF213
Module 1346 (enriched for RNA catabolic process): ADAT2, DPH6, LIG4, MRE11A, NHEJ1, RAD50, RNASEH2A, RNASEH2B, RNASEH2C, TPI1, TRMT61A
Module 1347 (enriched for ribosomal large subunit biogenesis): ATP6V1E1, CDC45, CRK, DGCR14, DGCR8, GNB1L, MRPL40, PES1, PI4KA, PPIL2, RPL35A, RTCB, SF3A1, SNRPD3, TFIP11, UBE2L3, UFD1L
Module 1348 (enriched for cellular response to vascular endothelial growth factor stimulus): GADD45B, MAP2K3, MAP3K4, MAPK14, NHLRC4, PKD1, PPM1A, SCARF2, TTLL11
Module 1349 (enriched for inositol phosphate metabolic process): IP6K2, ITPKB, MASP2, NICN1, PRPF6, TMIE
Module 1350 (enriched for tertiary granule membrane): BCL2L12, BRSK1, CGB2, COX6B2, DNAAF3, EPN1, FCAR, ISOC2, KIR2DL1, KIR2DL3, KLK3, LAIR1, LAIR2, LENG9, LILRA2, LILRB2, LILRB5, NAPSA, NKG7, NLRP11, NLRP13, NLRP4, NLRP5, NLRP9, PEG3, PPP1R12C, PTPRH, RFPL4A, SHISA7, SIGLEC5, SMIM17, SSC5D, TMEM150B, TNNI3, VN1R1, VN1R4, VSTM1, ZFP28, ZIM3, ZNF135, ZNF160, ZNF264, ZNF28, ZNF304, ZNF324, ZNF324B, ZNF415, ZNF417, ZNF432, ZNF460, ZNF524, ZNF528, ZNF534, ZNF579, ZNF581, ZNF587, ZNF610, ZNF616, ZNF649, ZNF665, ZNF667, ZNF701, ZNF773, ZNF787, ZNF805, ZNF865, ZNF880, ZSCAN5B
Module 1351 (enriched for pancreas development): BNIP3L, CLEC7A, EVC2, FOS, KCNIP4, NKX3-2, SLIT2, STX7, TNKS2, WFS1
Module 1352: CYB5R1, DENND1B, LAMA5, NKX1-2, NKX6-2, PRSS22, SYCE1
Module 1353 (enriched for cortical actin cytoskeleton organization): CSRNP3, HGH1, MISP, NLRP8, RAB13, TRIM38
Module 1354 (enriched for pancreas development): ACVR2B, C14orf2, GDPD5, HIGD1A, NMB, VPS13B
Module 1355: AIF1L, AK1, AK8, ALDH1A1, ASB6, C9orf16, C9orf43, CCBL1, CEP78, CERCAM, CIZ1, DBH, DFNB31, DNM1, FAM73B, GOLGA2, HSDL2, KIAA0368, KIF12, KIF27, LCN2, LCN6, LCN8, LRSAM1, MAMDC2, NTMT1, OBP2A, OR1J4, OR1N2, OSTF1, PIP5KL1, PKN3, PPAPDC3, PTBP3, PTGES2, RABEPK, SARDH, SH2D3C, SLC27A4, SNX30, SOHLH1, SPTAN1, TBC1D13, TOR1B, UCK1, USP20, WDR38, ZBTB34, ZBTB43, ZBTB6, ZDHHC12, ZNF782, ZNF79
Module 1356 (enriched for homophilic cell adhesion via plasma membrane adhesion molecules): ABLIM3, APBB3, CAMK2A, CATSPER3, FCHSD1, HBEGF, NMUR2, PCDHA13, PCDHA3, PCDHA4, PCDHA5, PCDHA6, PCDHA7, PCDHA9, PCDHB11, PCDHB12, PCDHB14, PCDHB15, PCDHB16, PCDHB6, PCDHB7, PCDHGA10, PCDHGA11, PCDHGA12, PCDHGA2, PCDHGA4, PCDHGA5, PCDHGA6, PCDHGA7, PCDHGA8, PCDHGB1, PCDHGB2, PCDHGB3, PCDHGB4, PSD2, RELL2, SLC4A9
Module 1357 (enriched for tRNA processing): AK6, BUB3, C1orf109, CDK7, CIRH1A, DHX33, EXOSC4, IMP3, KRR1, MYBBP1A, NOB1, NOL9, NOP10, OIP5, PAK1IP1, PELP1, POP5, RPP21, RPP30, RPP40, SAE1, SPATA5L1, TAF1C, TIMM10, TRMT112, TSR1, WDR18
Module 1358 (enriched for ribosomal large subunit assembly): C1orf109, CIRH1A, DDX54, DDX55, DHX33, EXOSC5, GUK1, IMP4, MAK16, NOC3L, NOL9, NOP10, OSGEP, PAK1IP1, PELP1, POLR1B, PPAN, PWP2, RPF2, RRP1, RRP12, TMA16, URB1, WDR12, WDR18, WDR55, YARS
Module 1359: NELFE, NOMO3, ODF3L1, RGPD6, SUGP1
